Organism: Homo sapiens
Source: Enrichr library Sciplex Drug Perturbation Signatures 2025
Set type: genes differentially expressed after treatment with a drug or compound
Resource: https://jaspar.elixir.no/

Up-regulated or higher (498):
ARHGEF28, RO60, ARHGAP5, ZDHHC12, PSMD4, PLCB1, QRICH1, RSL24D1, ZMYM4, SPTBN2, PKIB, SLC39A6, YWHAZ, ID3, HMGCS1, RHPN2, PPCDC, CERS2, VASP, CEMIP2, AKT1, NAALADL2, TMEM150C, KRIT1, TM7SF3,
EIF4G2, LAMP2, AMZ1, DLC1, AGPAT3, MED13L, MYL12A, DENND1B, SLC44A2, RASSF8, LOC112694756, ABCD3, RPL35, RDX, USP8, LDLR, SYTL4, GPC6, GART, TMEM245, RPS2, SLC38A2, OSBPL9, DST, ATP1B1,
GNB1, NECTIN2, RREB1, ATP2B1, VTI1B, HDLBP, ESR1, KDM5B, PABPC1, FERMT2, VEZT, TPM4, GIPC1, TMX4, JAK1, MIDEAS, SSR1, FAU, MED13, ELP2, HMCN1, RPL3, RPL19, LRRC8B, ST8SIA6,
EEF1A1, LONP2, SPTSSB, DUSP18, JADE2, ZNRF2, ABL2, LRP6, SESN1, ATRNL1, RAB10, TUFT1, IL13RA1, ZNF248, RAB3GAP1, BICD1, EPS15, CMBL, COPB2, TFF3, EAPP, ZFYVE21, NINL, EXOC4, SQLE,
KIF14, IGSF1, FAR1, TPI1, REST, CCND1, NR4A1, RXRA, RHEB, INPP4B, DOCK5, SLC25A43, DIP2C, UGDH, CUEDC1, RPS14, NRDC, CDC14A, SCAP, PRKG1, PATJ, EZR, NFE2L2, MAN1A2, UBR5,
NOS1AP, MYL6, PDHX, MACROD2, PHC3, GFUS, CLIC3, HIF1A, B4GALT1, HDAC8, MON2, VMP1, ANK3, MRPL30, EEIG2, NXNL2, SCUBE2, ELAPOR1, SDF4, SMIM14, PSMD14, EPB41L1, RNF139, CD55, DCDC2,
LPGAT1, SYPL1, RABGAP1L, PPP6R2, ARID2, SDK1, PROC, EIF4G3, LITAF, THADA, MTM1, ZNRF1, NFATC3, BPTF, NLK, HECTD1, LYPD6B, MTREX, UBL4A, SUMF1, COX7A2, MXD4, RHOB, SCAPER, MED12,
ZBTB25, KRT18, C2CD2, TPT1, TNPO3, ABHD12, NHERF1, RMND1, MAZ, CTNNA3, RPS6KB1, YWHAB, MAST2, CBX1, TFAP2C, MAP2K1, PPDPF, CLDN3, FASN, FNBP1, SEC62, CCM2, GPRC5A, CCDC6, SINHCAF,
TUBD1, STPG2, RPS8, FOXA1, AHNAK, KIF21A, PRR11, ABHD2, DSTN, CCP110, RPS27, PPP1CA, PHF21A, PLEC, SSU72, KTN1, ATXN1, RPS21, ATP1A4, FZR1, ZYX, GNAS, ITPRID2, NPNT, UBE2Q1,
PYGB, MLPH, RAD23A, SYNPO2, ACTN4, SGPP1, RNASEH2A, ZDHHC20, HS2ST1, FHIP1A, SLC19A2, EEIG1, FAM117B, CORO1C, ROCK1, SEC31A, DCLK1, LMBR1, PCDH9, RFX3, TSTD1, EGR1, PAWR, ENO1, ENTPD6,
RPL13A, RPS3, IDH2, TRIM37, EIF3I, MYH10, BRI3BP, TOB1, RPL5, ADRM1, EXOC5, FDPS, OXR1, NPAS3, KIAA0319L, STC2, SLC35F5, MYL12B, PSME4, BCAP31, USP48, RPL36, BCAS2, MNAT1, CHPF,
HADHA, RPL37, CAMSAP2, GATA3, CFAP161, WDR11, FLNA, P4HA1, TPX2, BASP1, KRT19, APOD, PLXDC2, CDV3, MNX1, HRNR, CD9, TRIQK, PRNP, TPM1, TANK, NBEAL1, EEF2, KCTD20, ERBB4,
GIGYF2, NR3C1, TMEM164, CNBP, STAT3, SNF8, ABCA12, WWP1, SLC26A2, MTDH, HNRNPR, ST6GALNAC2, ADAMTS19, RACK1, GALNT15, GLCE, P4HB, PACS1, TRPM7, GFRA1, LPP, CHML, PGR, NSD2, NRG3,
TARS2, ZNF75A, SARS2, ITGB5, NEDD9, MDM2, ANXA9, PRDX1, CLIC4, DDHD1, RNF19A, CERCAM, DHCR7, PRKCE, KLF7, CST3, ESRP1, RAD23B, ATP5F1E, PDE8A, DENND4C, HIVEP3, HNRNPA2B1, TMEM9, PDS5B,
SCD, MIA3, CYSTM1, PTPN12, FNDC3A, USP40, TMBIM6, STK38, SF3B4, CCAR1, RPSA, TCF12, SLC35B2, SH3D19, EEA1, BCAS1, HDGF, WWTR1, SUPT3H, MYH9, CLTC, TASOR2, MYOF, NRIP1, CAPNS1,
TRERF1, PLOD2, PFDN4, RHOBTB3, TFF1, TBC1D5, GNPNAT1, TLK1, PREX1, QPCTL, MRPL41, LRRC58, VCL, SKIC3, STARD10, TENM3, FHIP2A, MDGA2, MALRD1, SBF2, SLC25A25, TRIM33, WDR20, WIPF1, ABCA3,
STAG2, MTSS1, CXXC5, PCYOX1, VPS72, ATOSA, MSI2, STARD13, DPY19L1, IRS1, SH3BP5, ITPR2, RGS6, XBP1, XIAP, RALGAPB, MPP7, GNGT1, SCFD1, CA12, UBE2K, SRGAP1, PLCXD3, EPCAM, CLDN4,
MARK2, SYNGR2, ESYT1, BUB1B, GRINA, SLC24A3, KDM4B, AFF4, PTPN4, MYADM, RPRD2, ACTR3, FBXO34, SLC2A1, TRPC4AP, LMNA, TNRC18, ITGA3, PIK3CA, RPL21, GNB5, LATS2, CDC42BPA, ZNF148, SOS1,
GDE1, ITCH, GALNS, RAPH1, PTK2, CACUL1, ESYT2, MAP4, ZNF280D, CSDE1, CELSR2, CIZ1, ZNF609, GREB1, PPM1D, BAZ1B, CAND1, ATRX, RPS12, POLR2A, IER5L, PDCD4, BRK1, NSMCE2, PKM,
PI4KB, KIF5B, CCSER2, GAN, COX6C, PPP1R21, SF3B3, TTC3, COL4A5, STK26, COXFA4, TTF2, RPL37A, DMWD, MCM3AP, PI4KA, SCAMP2, TM7SF2, MAVS, R3HDM2, TCF25, CLASP2, PARD3B

Down-regulated or lower (500):
ABR ACACA ADAR ADCY9 ADD1 ADIPOR2 AFAP1 AGAP1 AGO2 AKAP1 AKAP10 AKAP13 AKAP8L AKAP9 ALG8 AMMECR1 ANKMY1 ANP32B AP1G1 AP4E1 APPBP2 ARHGAP10 ARHGAP12 ARID1A ARID1B
ARID4B ARL15 ARSG ATAD2 ATG13 ATP9A ATXN7L1 BAZ1A BCAS3 BCAS4 BCL9L BCR BDP1 BICDL1 BIRC6 BMP7 BMPR2 BRCA1 BRCA2 BRIP1 BST2 BTBD7 BTBD9 C2CD3 CA4
CA8 CADPS2 CAMK1D CAMSAP1 CAMTA1 CARMIL1 CBFA2T3 CBFB CBX5 CCDC125 CCDC88C CD81 CDC42BPB CDK13 CELSR1 CENPN CENPP CFAP44 CFDP1 CHCHD3 CHD1 CHD4 CHD9 CHEK2 CHLSN
CHSY1 CHTOP CHURC1 CLU CMIP CMTR1 CNNM2 COA7 COIL COMMD10 COP1 CPA6 CREBBP CSTF3 CSTPP1 CTCF CTNND2 CUX1 CYBA CYRIB DAAM1 DCTN4 DDX10 DDX42 DDX46
DDX6 DENR DGCR8 DHDDS DIDO1 DIP2B DNAJB14 DNMBP DOCK9 DPH6 DPYD DROSHA DTNA DYNC1H1 ECE1 EHMT1 EIF2AK2 EIF2S1 EIF3A EIF4G1 ELOF1 EMCN EMP2 EPB41L5 ERGIC1
ERMP1 EVL EXT1 EZH2 FAF1 FAM13B FANCA FANCC FBXL18 FCHSD2 FGF13 FLNB FNDC3B FOXK1 FOXK2 FOXN3 FTCDNL1 FUT8 GALNT10 GALNT2 GAPDH GARNL3 GGA2 GLE1 GLO1
GMDS GNA14 GNAQ GNPDA1 GOLGA2 GPATCH8 GPD1L GPR137C GRB2 GSE1 GTF2I GTF3C2 H2BC8 H3-3B HACD2 HACD3 HDAC2 HDGFL3 HEATR6 HECW2 HELZ2 HERC6 HLCS HMGB1 HS3ST3A1
HSDL2 HSP90AA1 HSP90AB1 HSP90B1 HSPA5 HSPB1 HSPH1 IFI27 IFI6 IMMP2L INO80 IQANK1 IQGAP1 ISG15 ITGA2 ITGB4 JARID2 JMJD1C JMY JPT1 KAT6B KAZN KCMF1 KDELR2 KDM2A
KHDC1 KHDRBS1 KIF13A KIF20B KMT2A KMT2D KMT2E KPNA3 KRT8 KRT80 KYNU LARGE1 LGALS3BP LIN52 LLGL2 LMX1B LNPEP LPCAT1 LRIG1 LRMDA LRP1B LRRFIP1 LRRFIP2 MACF1 MACROD1
MAP2K4 MAP3K20 MARCKS MAST4 MASTL MAU2 MB21D2 MBNL1 MBTD1 MCM3 MCM4 MCU MDM4 MED27 MFSD8 MGAT5 MGMT MICAL3 MIS18BP1 MPZ MROH1 MRTO4 MSH3 MTOR MYO10
MYO15B MYO1D MZT2A N4BP1 NAA35 NAV1 NCKAP1 NCKAP5 NCOA2 NCOR2 NDUFAF2 NDUFS1 NIPAL2 NOP58 NPLOC4 NRCAM NRP1 NSUN2 NUCKS1 NUDC NUFIP2 NUP62 NVL OAS3 OGA
OSBPL10 OSBPL1A PA2G4 PACSIN2 PAFAH1B1 PAPSS2 PARD6B PARP1 PARP14 PARP9 PBX3 PCBP3 PCDH7 PCF11 PCLAF PCLO PCM1 PDSS2 PFKP PFN1 PHB2 PHF14 PHTF1 PICALM PITPNB
PITPNC1 PLEKHA5 PLEKHA6 PLEKHA7 PML PMP22 POLK POLR1A PPM1E PPM1G PPM1L PPP1R12A PPP1R13B PPP2R2A PPP2R5C PPP6C PPRC1 PRDX5 PRKAG1 PRKAR1B PRKCA PRLR PRMT3 PRRC2B PSMD12
PTGES3 PTPRA PUM1 PUS7 RAB11FIP3 RAB30 RAB7A RAD51B RALGAPA2 RAN RANBP17 RAP1A RBBP5 RBBP6 RBM14-RBM4 RBM39 RBM47 RBMS1 RBPMS RC3H2 RCC1 RCL1 REPS1 RERE RFX7
RIGI RLF RNF115 RNF149 RNF216 RNF24 RNF4 RPAP2 RPL11 RPL12 RPL35A RPLP1 RPLP2 RPN2 RPS18 RPS6 RPS9 RPTOR RSF1 RSRC1 RTN4RL1 SAMD4A SART3 SASH1 SCAF8
SCD5 SCFD2 SCMH1 SEC11A SEMA3C SENP6 SEPTIN6 SEPTIN9 SERPINA2 SERPINA3 SETD2 SETD5 SF3A2 SF3B1 SFMBT1 SFPQ SHANK2 SHISA9 SHROOM2 SIDT1 SIL1 SIN3A SIPA1L1 SIPA1L3 SKA2
SLC39A11 SLC4A7 SLC9A1 SLCO3A1 SMAD3 SMARCA4 SMC4 SMURF2 SMYD3 SNRPA1 SNX6 SORT1 SOX4 SP100 SPATS2L SPICE1 SPIDR SPPL3 SPTAN1 SRP72 STAT1 STAU1 STK39 STRN3 STX8
SUCLG2 SULF2 SUPT16H SYNE2 SYT12 SYTL2 TANC2 TASP1 TBC1D1 TBC1D16 TBCA TBCD TBL1XR1 TEX2 TFDP2 TGFB2 THRAP3 THSD4 TIAM1 TJP1 TLK2 TMCC1 TMEM178B TMSB10 TMX1
TNK2 TNRC6A TNRC6B TOGARAM1 TOM1L2 TOP2B TOP3A TP53 TPR TRAF3 TRIM14 TRIM25 TRIM27 TRIM56 TSEN2 TSPAN15 TTC19 UBC UBE2D3 UBE2E2 UBE2H UBE2L3 UBE3C UBL3 UBXN7
URM1 USP3 VCP VGLL4 VPS13B VRK1 VTA1 VTI1A WAPL WARS1 WBP1L WWC1 WWOX XKR6 YWHAE ZBTB11 ZC3H18 ZER1 ZFAND3 ZMIZ1 ZNF292 ZNF566 ZNF638 ZNF718 ZZZ3

Gene set: MCF7 CERDULATINIB 1ΜM 24H
